Organism: Homo sapiens
Source: Harmonizome dataset Carcinogenome Chemical Perturbation Carcinogenicity Signatures
Set type: small molecule perturbation
Association: gene-small molecule perturbation associations by differential expression of gene following small molecule perturbation
Measurement: gene expression by L1000 assay

Increased expression (47):
- SNAP25 (synaptosome associated protein 25)
- AGR2 (anterior gradient 2, protein disulphide isomerase family member)
- WIF1 (Wnt inhibitory factor 1)
- SUV39H1 (SUV39H1 histone lysine methyltransferase)
- CXCL2 (C-X-C motif chemokine ligand 2)
- STMN2 (stathmin 2)
- GABRA1 (gamma-aminobutyric acid type A receptor subunit alpha1)
- CDK19 (cyclin dependent kinase 19)
- SV2B (synaptic vesicle glycoprotein 2B)
- NSG2 (neuronal vesicle trafficking associated 2)
- NEFL (neurofilament light chain)
- SLC12A5 (solute carrier family 12 member 5)
- GABRG2 (gamma-aminobutyric acid type A receptor subunit gamma2)
- RPH3A (rabphilin 3A)
- SNAP91 (synaptosome associated protein 91)
- SYN1 (synapsin I)
- RGS7 (regulator of G protein signaling 7)
- LGI1 (leucine rich glioma inactivated 1)
- SCG3 (secretogranin III)
- TAC1 (tachykinin precursor 1)
- TSEN2 (tRNA splicing endonuclease subunit 2)
- VSNL1 (visinin like 1)
- SH3GL2 (SH3 domain containing GRB2 like 2, endophilin A1)
- RBFOX1 (RNA binding fox-1 homolog 1)
- RGS20 (regulator of G protein signaling 20)
- ATP1A3 (ATPase Na+/K+ transporting subunit alpha 3)
- FRRS1L (ferric chelate reductase 1 like)
- PDYN (prodynorphin)
- NRXN1 (neurexin 1)
- NEFM (neurofilament medium chain)
- MYT1L (myelin transcription factor 1 like)
- PCSK1 (proprotein convertase subtilisin/kexin type 1)
- CDH18 (cadherin 18)
- CXCL3 (C-X-C motif chemokine ligand 3)
- GNG3 (G protein subunit gamma 3)
- NMNAT2 (nicotinamide nucleotide adenylyltransferase 2)
- SRC (SRC proto-oncogene, non-receptor tyrosine kinase)
- SNCB (synuclein beta)
- CDH10 (cadherin 10)
- PCSK2 (proprotein convertase subtilisin/kexin type 2)
- OLFM1 (olfactomedin 1)
- SLC17A7 (solute carrier family 17 member 7)
- ZBTB35 (zinc finger and BTB domain containing 35)
- LRRN3 (leucine rich repeat neuronal 3)
- GPKOW (G-patch domain and KOW motifs)
- GABBR2 (gamma-aminobutyric acid type B receptor subunit 2)
- MKKS (MKKS centrosomal shuttling protein)

Decreased expression (6):
GDF15 SGK1 TES OXA1L EIF4G1 AKR7A2

Gene set: CRCGN016_MCF10A.WT.HP_24H:K16
acetaldehyde 103.79 um perturbation at 24 h in MCF10A.WT.HP (Carcinogenome)
